Organism: Homo sapiens
Source: Enrichr library LINCS L1000 Chem Pert
Set type: genes differentially expressed after treatment with a drug or compound
Resource: https://clue.io/

Up-regulated or higher (117):
- NR0B1 (nuclear receptor subfamily 0 group B member 1)
- POLR3F (RNA polymerase III subunit F)
- CZIB (CXXC motif containing zinc binding protein)
- NREP (neuronal regeneration related protein)
- TRMO (tRNA methyltransferase O)
- COLGALT2 (collagen beta(1-O)galactosyltransferase 2)
- SLC29A1 (solute carrier family 29 member 1 (Augustine blood group))
- RITA1 (RBPJ interacting and tubulin associated 1)
- HSP90B1 (heat shock protein 90 beta family member 1)
- PLCE1 (phospholipase C epsilon 1)
- BTF3P11 (basic transcription factor 3 pseudogene 11)
- ATXN7L1 (ataxin 7 like 1)
- FRS3 (fibroblast growth factor receptor substrate 3)
- GID8 (GID complex subunit 8 homolog)
- FSCN1 (fascin actin-bundling protein 1)
- FNBP1 (formin binding protein 1)
- BRD3OS (BRD3 opposite strand)
- DICER1 (dicer 1, ribonuclease III)
- TMEM109 (transmembrane protein 109)
- STIMATE (STIM activating enhancer)
- MTERF4 (mitochondrial transcription termination factor 4)
- SPPL2B (signal peptide peptidase like 2B)
- CCL25 (C-C motif chemokine ligand 25)
- GADD45A (growth arrest and DNA damage inducible alpha)
- AKAP8L (A-kinase anchoring protein 8 like)
- KRT34 (keratin 34)
- ZNF586 (zinc finger protein 586)
- ARID4A (AT-rich interaction domain 4A)
- ITGB3 (integrin subunit beta 3)
- RFX1 (regulatory factor X1)
- CEP76 (centrosomal protein 76)
- PGGHG (protein-glucosylgalactosylhydroxylysine glucosidase)
- CHST5 (carbohydrate sulfotransferase 5)
- SNAPC3 (small nuclear RNA activating complex polypeptide 3)
- GBP2 (guanylate binding protein 2)
- TIMELESS (timeless circadian regulator)
- CORIN (corin, serine peptidase)
- KLHL21 (kelch like family member 21)
- C2CD5 (C2 calcium dependent domain containing 5)
- CLOCK (clock circadian regulator)
- ERLIN1 (ER lipid raft associated 1)
- DECR2 (2,4-dienoyl-CoA reductase 2)
- DSG2 (desmoglein 2)
- NR0B2 (nuclear receptor subfamily 0 group B member 2)
- MAIP1 (matrix AAA peptidase interacting protein 1)
- PPP2R5D (protein phosphatase 2 regulatory subunit B'delta)
- ACLY (ATP citrate lyase)
- CNTN1 (contactin 1)
- CDC14B (cell division cycle 14B)
- CRTAP (cartilage associated protein)
- TMEM258 (transmembrane protein 258)
- OSER1 (oxidative stress responsive serine rich 1)
- ACP2 (acid phosphatase 2, lysosomal)
- SSBP2 (single stranded DNA binding protein 2)
- GYG1 (glycogenin 1)
- ERGIC2 (ERGIC and golgi 2)
- EPAS1 (endothelial PAS domain protein 1)
- AURKA (aurora kinase A)
- CREBL2 (cAMP responsive element binding protein like 2)
- EPN2 (epsin 2)
- EDEM3 (ER degradation enhancing alpha-mannosidase like protein 3)
- PTK2B (protein tyrosine kinase 2 beta)
- SLC38A6 (solute carrier family 38 member 6)
- B9D2 (B9 domain containing 2)
- HBEGF (heparin binding EGF like growth factor)
- ARFRP1 (ARF related protein 1)
- ACTN2 (actinin alpha 2)
- FAM20B (FAM20B glycosaminoglycan xylosylkinase)
- PODXL (podocalyxin like)
- CASP1 (caspase 1)
- PLS1 (plastin 1)
- CFAP410 (cilia and flagella associated protein 410)
- PLSCR2 (phospholipid scramblase 2)
- ACP1 (acid phosphatase 1)
- APEH (acylaminoacyl-peptide hydrolase)
- ATG3 (autophagy related 3)
- CASQ2 (calsequestrin 2)
- DHX9 (DExH-box helicase 9)
- IRS4 (insulin receptor substrate 4)
- LOX (lysyl oxidase)
- CLDN7 (claudin 7)
- BSPRY (B-box and SPRY domain containing)
- OTOF (otoferlin)
- ATP11B (ATPase phospholipid transporting 11B (putative))
- CDHR1 (cadherin related family member 1)
- SPATA6 (spermatogenesis associated 6)
- CPNE6 (copine 6)
- IGHM (immunoglobulin heavy constant mu)
- MIIP (migration and invasion inhibitory protein)
- EFNB1 (ephrin B1)
- LOXL1 (lysyl oxidase like 1)
- C5 (complement C5)
- ALG12 (ALG12 alpha-1,6-mannosyltransferase)
- SRPK3 (SRSF protein kinase 3)
- NR4A1 (nuclear receptor subfamily 4 group A member 1)
- HSPH1 (heat shock protein family H (Hsp110) member 1)
- RPA2 (replication protein A2)
- IFNA2 (interferon alpha 2)
- ECD (ecdysoneless cell cycle regulator)
- IGF1R (insulin like growth factor 1 receptor)
- IDH2 (isocitrate dehydrogenase (NADP(+)) 2)
- ANKRD12 (ankyrin repeat domain 12)
- CAPN10 (calpain 10)
- ABHD2 (abhydrolase domain containing 2, acylglycerol lipase)
- IARS1 (isoleucyl-tRNA synthetase 1)
- C1orf56 (chromosome 1 open reading frame 56)
- CCDC144A (coiled-coil domain containing 144A)
- ENSA (endosulfine alpha)
- DCC (DCC netrin 1 receptor)
- ASRGL1 (asparaginase and isoaspartyl peptidase 1)
- BMP8A (bone morphogenetic protein 8a)
- EIF3M (eukaryotic translation initiation factor 3 subunit M)
- CFLAR (CASP8 and FADD like apoptosis regulator)
- MAPKAPK5-AS1 (MAPKAPK5 antisense RNA 1)
- SLC30A10 (solute carrier family 30 member 10)
- ATP1B2 (ATPase Na+/K+ transporting subunit beta 2)
- PRKAG2 (protein kinase AMP-activated non-catalytic subunit gamma 2)

Down-regulated or lower (40):
- ACTN2 (actinin alpha 2)
- ADGRE5 (adhesion G protein-coupled receptor E5)
- ALOX5AP (arachidonate 5-lipoxygenase activating protein)
- ARID5B (AT-rich interaction domain 5B)
- ATP2A3 (ATPase sarcoplasmic/endoplasmic reticulum Ca2+ transporting 3)
- BAZ2A (bromodomain adjacent to zinc finger domain 2A)
- BBS7 (Bardet-Biedl syndrome 7)
- C1QBP (complement C1q binding protein)
- C2orf68 (chromosome 2 open reading frame 68)
- C2orf72 (chromosome 2 open reading frame 72)
- CCDC33 (coiled-coil domain containing 33)
- CCDC40 (coiled-coil domain 40 molecular ruler complex subunit)
- CD7 (CD7 molecule)
- CDH2 (cadherin 2)
- CHD7 (chromodomain helicase DNA binding protein 7)
- CHIC2 (cysteine rich hydrophobic domain 2)
- CHRNG (cholinergic receptor nicotinic gamma subunit)
- CLCN4 (Cl-/H+ antiporter 4)
- CMPK1 (cytidine/uridine monophosphate kinase 1)
- CPNE3 (copine 3)
- DHRS12 (dehydrogenase/reductase 12)
- EPS8L2 (EPS8 signaling adaptor L2)
- FOXM1 (forkhead box M1)
- GALNT10 (polypeptide N-acetylgalactosaminyltransferase 10)
- GAR1 (GAR1 ribonucleoprotein)
- GMNN (geminin DNA replication inhibitor)
- GRM5 (glutamate metabotropic receptor 5)
- HEMK1 (HemK methyltransferase 1, mitochondrial release factors N(5)-glutamine)
- HSD17B12 (hydroxysteroid 17-beta dehydrogenase 12)
- HTR5A (5-hydroxytryptamine receptor 5A)
- KCNK7 (potassium two pore domain channel subfamily K member 7)
- KIFBP (kinesin family binding protein)
- LINC00588 (long independently transcribed non-coding RNA 588)
- MTCL1 (microtubule crosslinking factor 1)
- NR3C2 (nuclear receptor subfamily 3 group C member 2)
- PPP6R1 (protein phosphatase 6 regulatory subunit 1)
- PTMA (prothymosin alpha)
- RAC2 (Rac family small GTPase 2)
- SMNDC1 (survival motor neuron domain containing 1)
- VPS26C (VPS26 endosomal protein sorting factor C)

Gene list: CPC009 MCF7 6H-geldanamycin-10.0
